Organism: Rattus norvegicus
Source: Enrichr library DrugMatrix
Set type: genes differentially expressed in rat or human cells and tissues after a compound
Resource: https://ntp.niehs.nih.gov/drugmatrix/

Up-regulated or higher (292):
A2m, Aadac, Abcb11, Abhd14b, Acaa2, Acadm, Acadvl, Acp3, Adhfe1, Adi1, Adora1, Adra2b, Adss2, Auh, Akr1a1, Akr1c3, Akr1d1, Akr7a3, Alb, Apoa1, Asic3, Tat, Atp5mc1, Atp5mc3, Baat,
Babam2, Bcas2, Bckdhb, Bkgd, Bsg, Bzw1, C13h1orf115, C17h6orf62-ps1, C4bpa, Cbs, Ccdc47, Ccs, Cd14, Cd302, Cdh17, Cdo1, Cela1, Ces1c, Cfi, Chmp5, Ciao2a, Cib2, Cisd1, Cldn3, Cmbl,
Cmpk1, Copb2, Cops9, Cpb2, Cpq, Cpt1a, Cr1l, Creld2, Crem, Crym, Csad, Csrp1, Cth, Ctsc, Cxcl1, Cxcl9, Cyb5a, Cycs, Cyp2a2, Cyp2c11, Cyp2c22, Cyp3a18, Cyp3a23-3a1, Dcxr, Ddc,
Ddx1, Decr1, Degs1, Depp1, Dhtkd1, Dio1, Uox, Echs1, Eif2s1, Eif2s2, Eif4a1, Enpp2, Ephx1, Erp29, Etf1, Fabp7, Fahd2a, Farsb, Fbxw5, Fgb, Fh, Fkbp11, Fmo1, Gamt, Gars1,
Gc, Gclc, Gclm, Gdi2, Glyatl2, Gnmt, Got2, Grpel1, Gsta2, Gstm1, Gstt3, Hadh, Hao2, Higd2a, Hikeshi, Hoga1, Hp, Hprt1, Hsd17b12, HSD3B, Hsd3b7, Htra1, Inmt, Insig2, Isca2,
Isyna1, Itih3, Ivns1abp, Kansl1l, Kat2b, Khk, Pnp, Kynu, Lamtor2, Lamtor4, Lcat, Ldha, Ldhal1, Ldhd, LOC302085, Lrp1, Lrp11, Lypla1, Mal2, Maob, Map2k5, Mat1a, Mbl1, Mcee, Mdh2,
Mgst1, Mif, Mpc1, Mpst, Mrfap1, Mrpl15, Mrpl16, Mrpl17, Mrpl41, Mrps11, Mrps16, Mrps25, Mrps33, Msrb1, Mtch2, Ndufa10l1, Ndufa5, Ndufb8, Ndufs2, Nedd8, Nipsnap1, Nnt, Npm1, Nr1h3, Nrep,
Orm1, Oxa1l, P4hb, Pah, Pbld1, Pck1, Pdia4, Pemt, Pfkfb1, Pgrmc1, Plg, Pmvk, Pold4, Ppa1, Ppm1a, Prdx1, Prdx4, Prkd3, Proc, Prph, Psma1, Psma2, Psmb3, Psmb7, Psmc1,
Ran, Rarres2, Rbm8a, Rdh10, Rdh16, Rida, Rnf10, Rpl10, Rpl23, Rpl39, Rpl6, Rps10, Rps11, Rps20, Rraga, RT1-Da, Sar1b, Scp2, Sdf2l1, Sdhb, Sec11c, Sec22b, Selenof, Selenop, Sephs1,
Serf2, Serp1, Serpina3m, Serpina3n, Serpind1, Shmt2, Slc10a1, Slc16a1, Slc19a2, Slc22a1, Slc25a3, Slc25a33, Slc27a2, Slc2a2, Slc37a4, Slc66a2, Smim14, Sod2, Spcs3, Spp2, Srsf5, Ssr2, Ssr3, Stac3, Stmp1,
Sult1a1, Sult1e1, Tacr1, Tbca, Tfrc, Timm13, Timm21, Timm23, Tm4sf4, Tmbim6, Tmed2, Tmem14c, Tmem150a, Tmem176a, Tmem205, Tmem256, Tmem50a, Tmem97, Tmt1a, Tor1a, Tprg1l, Tram1, Trir, Tsc22d1, Tsku,
Tst, Ttn, Tuba1b, Txnip, Ubqln1, Ugdh, Ugp2, Ugt2b15, Uqcrc2, Uso1, Vmp1, Vps29, Vrk3, Vtn, Yipf1, Ypel3, Ywhah

Down-regulated or lower (308):
Fbp1, Sc5d, Osgin1, Fgfr2, C4bpb, Cideb, Sert1, Apcs, P2ry2, Napa, Carhsp1, Fth1, Fads2, Akr1c14, Pgap2, Stard10, Uqcrh, Gnpnat1, Rps6, Ifrd1, Rpl29, Pon1, C1qc, Tars1, Creg1,
Msl2, Dnpep, Acss2, Acsl1, Calm2, Smad5, C3, Fetub, Mpnd, Serpina10, RGD1561181, Scn4a, Comt, Nr1h4, Nme1, Thnsl2, Prodh2, Slc40a1, F10, Dapk1, Rpl32, Apoa2, Atp5mc2, Ybx1, Sub1,
CES5, Il33, Sgta, Urod, Psmg1, Dpys, Chac1, Znrf1, Mrps12, Tmem11, Clta, Sod1, Icam2, Ibsp, Hspa8, Gne, Adtrp, Rdh7, Hnrnpm, Ip6k1, Pon2, Ccdc80, Atf3, Canx, Pecr,
LOC120101643, Apoe, As3mt, Sft2d2, Cnot8, Ndufb10, Cd74, Cyp51, Cyp1a2, Ddhd1, Atg101, Nsdhl, Xylb, Lman1, Rps8, Nf1, Irf2bpl, Ehhadh, Adipor2, Abcc2, Cyp2c6, Rnf103, Man1a1, Oaf, Prlr,
Dpp4, Tcp1, Acy1, Rbbp7, Hspe1, Zfp36l1, Cpne3, Ppp1r3c, Npc2, Sptbn1, Hsd17b6, Arhgef3, Crb3, Mtarc2, Rbp1, Qki, Unc93b1, Pklr, Mmp2, Ei24, Eci3, Lhpp, Slc25a25, Pitpnb, C9,
Itih4, Cdc50b, Abi1, Hmgcs1, Avpr1a, Ahcy, Srd5a1, Jpt2, Inpp5b, Ctsl, Zfhx4, Pgrmc2, Srsf11, Apoc1, Smpd1, Abhd2, Tpcn1, Id2, Nr0b2, Mvd, Mxd4, Nme3, Apoa5, Plbd2, Alcam,
Cd63, Inhbe, Psmd2, Ca3, Nfib, Eef1b2, Pts, Hspa5, Glod5, Acly, Fos, Msmo1, Serping1, F5, Med1, Pgap6, Gdf15, Srrm2, Klf6, Sult2a1, Arhgef7, Cavin3, Fads1, Ddx6, Acaa1b,
Acsl4, Plin3, Kctd6, Adora3, Ddx24, Hsd17b2, Akap17a, Gck, Dgat2, Rrbp1, Phb2, Tmed7, Tnfrsf9, Use1, Fcgrt, Wbp1l, Faap24, Enpp3, Mrps35, Atp5pb, Mtdh, Rps3a, Banf1, Cdip1, Cxcl12,
Sat2, Kmo, Popdc2, Glul, Mgat3, Cdc50a, Ndufa3, Secisbp2l, Gjb1, Cops4, Onecut1, Pcsk7, Snrnp25, Gbe1, Swi5, Rtcb, Tmed9, Tmem135, Ltap1, Urah, Sypl1, Xpo7, Zfp513, Lipc, S100a16,
Vkorc1, Dyrk2, Zfp36, Aspg, Acads, Txn1, Lmbrd1, Pgam1, Chst10, Lrp6, Atp6v1c1, Cp, Glod4, Hmga2, Ier2, Laptm4b, Notch2, Rps17, Copz1, Rnase4, Crat, Retsat, Cul3, Gsta3, RGD1564906,
Egfr, UGT1A6, Ppp3ca, Zbtb7a, Fmo5, Pgcka1, Rpl10a, Psma5, Bag3, Wbp2, Fabp1, Rpl12, Ntmt1, Pxmp2, Btg2, Stt3b, Cxxc5, Slc25a30, Papss2, Vegfa, Cd36, Cpa1, Jun, Ctsf, Gadd45a,
Ang, Gda, Plpp3, Plk2, Atp2b1, Hacd2, Nsmaf, Serpina3c, C2, Atp5f1c, Eef2, Eif3h, Pigr, Slc25a45, Zfand6, Acadl, Adh1c, Ankrd13c, Rnf130, Slco2b1, Cyp2e1, Unc5a, Plaat3, Hal, Nlgn2,
Fzd5, Rnaset2, Klf9, RGD1565157, Ebp, Son, Tubb4b, Enpep

Set: Lomustine-8.75 mg/kg in Corn Oil-Rat-Liver-3d
